Organism: Homo sapiens
Source: Enrichr library L1000 Kinase and GPCR Perturbations
Set type: genes differentially expressed after knockdown, knockout, mutation or overexpression of the named gene
Resource: https://clue.io/

Up-regulated or higher (300):
AATF, ACSBG1, ACSBG2, ACTA2, ADAM22, ADCY1, ADI1, ADRA1D, AGRP, AHNAK2, ANKRD6, ARMC9, ARSA, ASIC3, ASPHD1, ATG101, ATP10B, ATXN2L, ATXN3, AZIN1, B4GALT7, BAG4, BLCAP, BNC1, BTN3A1,
C8orf33, CADPS, CAPZB, CARS2, CASP3, CBLB, CCDC33, CCDC6, CCDC9, CCDC92, CDK5, CDKL5, CDKN1A, CDX4, CELSR2, CENPB, CEP250, CETN1, CFAP74, CFDP1, CHMP2A, CLDN11, CLEC16A, CNGB3, CNKSR1,
CNPY3, COL5A3, COLEC10, COXFA4L2, CPNE6, CREB3L1, CST2, CXCL12, CYB5R3, CYP19A1, DCAF4, DCAF8, DDX41, DLX4, DLX6, DMBT1, DOCK9, DPP3, DR1, DRC11, DRP2, DTNB, EDN1, EHD2, ELL,
ELOVL1, ELSPBP1, EML3, EN2, EPB41L1, EPS15, EPS15L1, ERG28, ERI3, ERN1, ESM1, ETFB, EXOC7, FAH, FAM131B, FBXL15, FBXL18, FBXL8, FCER2, FDPS, FGF8, FMO1, FOXC2, FSCN1, FUZ,
G3BP1, GAB2, GADD45B, GDF5, GFPT1, GJB5, GLB1, GOLGA3, GPR12, GPR32, GPR4, GPR50, GRM2, GRN, GSK3B, GTF3C2, H2BC15, H3C11, H4C7, HAPLN2, HHLA1, HIF3A, HIKESHI, HSD17B7, HUWE1,
IDH3G, IDUA, IER3, IL12A, IPO4, IRF9, KAZN, KCNG1, KCNN4, KIF5C, KIR3DL3, KLF3, KLF7, LDB1, LIPA, LLPH, LOC100130331, LOC100131532, LOC441204, LPP, LRRK1, LYPLA2P1, MAP1A, MAP2K7, MAP3K11,
MAPK4, MAU2, MAX, MCCC1, MEAK7, MEGF8, METTL2B, MFN1, MLLT10, MNT, MOS, MPZL2, MRS2, MUC7, MVD, MYL9, MYLK, MYO15B, MYO7A, MZF1, NBR2, NCOA3, NEK1, NEUROG2, NLE1,
NOS3, NOTCH4, NPRL3, NSD1, NSDHL, OR10J1, OR52A1, P2RY1, PAFAH1B3, PCDHGA8, PCP4, PCYT2, PDE6A, PDGFA, PDGFB, PDZD7, PGM1, PHKA2, PHKB, PITPNM1, PLA2R1, PLCE1, POLR2L, POR, PPP1CA,
PRF1, PRKAR1B, PRKCSH, PRMT2IP, PRPF19, PRR5, PRRC2B, PRRG3, PSMF1, PTCH2, PTGIR, PUF60, PXMP2, RAB5IF, RAP1GAP, RASGRP2, RBFA, RBM42, RCAN3, RCVRN, RETSAT, RFXANK, RSRP1, RYR2, SACS,
SAMM50, SCNN1G, SDK2, SEC14L5, SELE, SELENOP, SERINC3, SFSWAP, SH3BP5, SH3GL2, SH3PXD2A, SHFL, SIN3B, SLC12A6, SLC12A9, SLC2A6, SLC39A1, SLC7A2, SLCO1A2, SMG6, SMG7, SMR3A, SMR3B, SNED1, SNTG2,
SNU13, SNX27, SP3P, SPRY4, SREK1, SSPN, ST3GAL4, SULT1A2, SYMPK, SYNGR2, SYNJ2, TAB1, TAOK3, TAP2, TAX1BP1, TBC1D22A, TBC1D22B, TECTA, TGFBR1, TJAP1, TMEM74B, TNFRSF4, TNPO2, TOMM22, TRAF3IP2,
TRIB1, TRIM9, TRPC2, TSEN34, TSPYL2, TUBG2, UBR2, USP22, VPS28, WNT7A, XRCC1, ZBTB1, ZBTB3, ZIC4, ZMYM3, ZNF195, ZNF212, ZNF253, ZNF337, ZNF345, ZNF460, ZNF550, ZNF669, ZSWIM1, ZXDB

Down-regulated or lower (300):
ACADL, ADK, ADPGK, AIPL1, AKAP7, APBB2, ARL8B, ASB13, ASPM, ATP6V1D, AURKA, BBS4, BCL7B, BCOR, BIN1, BIN3, BIRC5, BLTP3B, BLVRA, BRCA1, BTBD1, C11ORF48, C6orf47, C9, CALM2,
CAMKV, CAPN2, CARD8, CASC3, CCDC70, CD163, CDC42BPA, CDC45, CDK1, CDK4, CDK5RAP1, CEACAM4, CELF3, CENPF, CENPO, CFAP70, CFL1, CHRNA10, CHST10, CLOCK, CNTLN, CPA2, CPEB3, CRMP1, CRYBB1,
CSF1, CT55, CTNNAL1, CTRB2, CUL1, CXCR6, CYP2B6, DAP3, DBT, DCTN6, DCUN1D4, DDX46, DECR1, DGKB, DHX30, DNASE1, DONSON, DRD2, DUSP14, DUSP6, EBNA1BP2, EGR4, ELAVL1, ELK4, ENOPH1,
ENOX2, ENY2, EPM2A, EPN2, ERC2-IT1, EXOG, EXOSC2, EXOSC7, FAM186A, FANCE, FANCG, FIP1L1, FNBP4, FNDC3A, GBX1, GBX2, GDNF, GHRH, GINS4, GJA3, GLCE, GNAS, GNB5, GNL3, GOSR2,
GP6, GPN3, GPR132, GPR6, GRB14, GRIK2, GRK1, GRM7, GUCA1A, GVINP1, GYS2, H2AX, HGFAC, HLA-DOA, HLA-DQB1, HMGB1, HMMR, HOXC5, HSF2, IFNW1, IL36RN, INTS14, JUN, KARS1, KCNAB1,
KCNK7, KIF2A, KIF2C, KIFC3, KLHL23, KLK13, KRT83, LDHB, LIPE, LOC100507284, LOC440792, LRP1B, LRP2, MAML3, MAP2K1, MAP2K4, MAP3K14, MAPK8, MATR3, MBD4, MCM2, MCM4, MED6, MED8, MFAP1,
MKI67, MLXIPL, MNAT1, MRPL20, MRPL9, MSR1, MTNAP1, MTOR, MTRF1, MYOZ1, NACA2, NCAPH, NDST4, NDUFA9, NDUFAF5, NDUFV2, NEK2, NEK4, NFRKB, NFX1, NHERF4, NOL9, NOP16, NRXN1, NSD2,
NSL1, NUP85, NUP88, ODAD2, ODAM, OGG1, OLFM4, OR1F2P, OXA1L, P2RY4, PACC1, PARP2, PARPBP, PAXBP1, PBOV1, PCDHB13, PCDHB8, PCNA, PDCD5, PDGFRA, PFDN2, PGAM2, PIGL, PIM2, PLAA,
PLP2, POLR3F, PPIA, PPP1R11, PPP2R2D, PPP2R3C, PPP2R5A, PPP5C, PRAMEF10, PRC1, PRDX6, PRIM1, PRKCI, PSKH1, PSMB1, PSMD3, RAB23, RAB3GAP1, RABEP1, RAD51, RAE1, RAN, RBM15B, RDH5, RECQL,
RFC2, RGS9, RIMS1, RND3, ROBO3, RPL24, RPL32, RPL4, RPLP2, RPP30, RPS12, RPS15A, RPS18, RPS20, RPS24, RREB1, RRM1, RRP1B, SACM1L, SCAND2P, SCARB2, SFXN1, SIRT1, SLC11A2, SLC24A2,
SLC9A7, SMIM8, SNAPC5, SNRPD3, SNTB2, SORCS3, SOX30, SPAG9, ST3GAL2, SUOX, SUV39H1, SUZ12P1, SYNJ1, TAT, TCEA1, TCP10L, TDG, TET3, TEX13A, THAP11, THOC6, TIAM1, TIMELESS, TM9SF3, TMEM100,
TMEM243, TOPBP1, TRAF3, TUBB7P, TXNRD1, UBA5, UBR4, UBR7, USP1, USP10, USP24, USP7, WASHC3, WWOX, YAF2, YKT6, ZC2HC1A, ZFP2, ZNF248, ZNF35, ZNF385D, ZNF576, ZNF74, ZNRF4, ZWINT

Gene set: CELSR2 knockdown 96h PC3
